# Zaleplon-100 mg/kg in Water-Rat-Liver-1d

Organism: Rattus norvegicus
Source: Enrichr library DrugMatrix
Set type: genes differentially expressed in rat or human cells and tissues after a compound
Resource: https://ntp.niehs.nih.gov/drugmatrix/

Up-regulated or higher (314):
Apcs, Rpl10, Rbp1, Ppp1cc, Cbfb, Cpt1a, Mtss1, Tacr1, Dao, Slc38a2, Prkd3, Dpp4, Ndfip1, Erlin1, Cox7b, Cltc, Serping1, Rmnd5a, Mbl1, Alad, Rps20, Rpl32, Maob, Jade1, Dusp11,
Rps6, Ctsl, Ftcd, Xylb, Serpina10, Pck1, Grpel1, Hspa8, Serpina3n, Depp1, Bri3, Eci3, Dcxr, Abcc6, Cyp3a23-3a1, Ubr5, Dhtkd1, Reep6, Scarb1, Acaa2, Serpind1, Ahcy, Hmgcs1, Cmbl, Ephx2,
Cyp17a1, Wapl, Irak1, Sdc2, Acsm2, Fahd2a, Sult2a1, Tgoln2, Nr1i2, Jtb, Mfn2, Adamtsl4, Stbd1, Alas2, Sorbs1, Rps3a, Bola1, Aldh3a2, Hypk, Plg, Asgr1, Acaa1b, Cyp4f6, Ndufb10, Psme1,
G0s2, Slc10a1, F5, Ilk, Acadl, Tmem14c, Akr1c14, Ca5a, Glul, Vegfa, Hexa, Rab17, Khk, Eif3h, Cops4, Psmc2, Abcb11, Acsl4, Rab29, Sptbn1, Serpina11, Mrpl9, Mtarc2, Pccb, Tcp1,
Ang, Cnn3, Ywhah, Prph, Ugt2b15, Retreg1, Eif4a1, Lcat, Rpl39, Phb2, Herpud1, Lipc, Lrpprc, Pecr, Lgals8, Cpq, Serpina3c, Klkb1, Cdv3l1, Itga7, Pnpla2, Pah, Rbbp7, Rps15, Ttn,
Cept1, HSD3B, Osbpl9, Dgat2, Sparc, Hrg, Acad8, Hadh, C13h1orf115, Plpbp, Fetub, Gnmt, Shmt2, Stradb, Ptpn21, Spp2, Rpl12, Acads, Ddx42, Slco2b1, Selenbp1, Apoa2, Klf15, Thap3, Clk4,
Cpt2, Wsb2, Furin, Pdia5, Htra1, Hsd17b2, Npm1, Gsta2, Psmb7, UGT1A6, Col18a1, Slc37a4, Mtarc1, Lars1, Hmga2, Lrp11, Zfand6, Tmem256, Nupr1, Nop53, Ctsh, Fgf9, Mst1, Sds, Ugdh,
Cyb5a, Gstm1, Ctsf, Prodh2, Anp32a, Gars1, RGD1565889, Slc2a2, Nit2, Fth1, Nudt4, Hacl1, Hsd17b10, Nedd4l, Prdx4, Prps1, Atp5mc2, Pex5, Alcam, Rnf139, Lamp1, Zdhhc16, Urod, Dsp, Amacr,
Pgrmc1, Cfi, Diaph1, Vtn, Tmem150a, Rack1, Serpina3m, Plcg1, Pmpca, Mat1a, Slc25a33, Cbs, Cyp7a1, Gjb1, Srsf5, Tarbp2, Gck, Emc3, C5h1orf210, Use1, Rbm39, Rab11a, Zfp260, Azgp1, Cpb2,
Enpep, Ggh, Adora3, Map4k3, Prelid1, Dram2, Cops2, Sult1a1, Fcgrt, Acox1, Slc6a13, Apoc1, Eef2, Hp, Nr0b2, Cnppd1, Il6r, Sephs2, Tmem176a, Cisd3, Srd5a1, Aspg, Upb1, Ap2m1, LOC679725,
Rida, Macroh2a1, Havcr1, Dpyd, Msrb1, Abcb6, C3, Pbld1, Tat, Tmem223, Nrbp2, Popdc2, Acadm, Mfsd2a, Cyp51, Asgr2, Uba2, Psme4, Cyp2e1, Chst10, Acadvl, Plpp2, Ece1, As3mt, Fem1b,
Os9, Adtrp, Txndc15, Cyp2c6, Glyatl2, Rsl1d1, Slc22a18, Tsku, Spag9, Marchf6, Ufsp2, Mat2b, Abcc2, Cert1, Ppp1cb, Fmo5, Nipsnap1, Fbp1, Tfam, Retsat, Slc27a2, Pemt, Lamp2, Nlgn2, Slc22a7,
Fabp7, Hnrnpm, Cox18, Eif5, Ebp, Wdr12, Apoa5, RGD1564906, Apoe, Decr1, Glod5, Mgat4b, Rdh5, SULT1C1

Down-regulated or lower (286):
Fcna, Selenof, Secisbp2l, Enpp3, Pttg1ip, Itih4, Ndufb11, Rab5if, Sumo3, Pnrc1, Ube2l6, Aif1, Mrps16, Fbxo9, Ldha, Urah, Serpini2, Hprt1, Adh1c, Rps11, Clpx, Gsta3, Mgat3, Bckdhb, Cideb,
Ccdc59, Tmem97, Nfe2l2, Rdh11, Zfp277, Abi1, Cdo1, Map2k5, Slc25a30, Etfb, Rps17, Wdr83os, Arhgef19, Tram1, Tmem205, Swi5, Rab38, Vps29, Psma5, Me1, Fasn, Pabir1, Ndufb5, Sqor, Rcbtb2,
Pgk1, Akr1d1, Cd1d1, Nrep, Nt5e, Cyp1a2, Rrp7a, Tmbim6, Alb, Zfyve21, Cd302, Fkbp11, Hmgn1, Stac3, LOC120101643, Apoa1, Sdf2l1, C1qb, Ndufaf8, Rps19, Cth, C18h18orf32, Uqcc2, Sult1e1, Nsdhl,
Ethe1, Sec11c, Lrp1, Isca2, Banf1, Dnpep, Zfp36l1, Ttc13, Fmo1, Atp5po, Nme2, Asic3, Dpys, Tubb4b, Mrfap1, Fabp1, Sub1, Atp5f1d, Gabarap, Ubl4a, Inmt, Rpp14, Peli1, Ca3, Mrps7,
Pacc1, Cyp3a18, Vamp4, Plac8, Mdh2, Snw1, Sec11a, Pdia3, Hsd17b6, Pigr, Btbd1, Tmem126a, Hsbp1, Eif2s2, Oas1k, Hbs1l, Mrpl17, Adi1, Ei24, Mrps24, Nit1, RGD1309362, Ddc, Cdc50a, Mtch2,
Cd74, Acox2, Uqcrh, Man2a1, Comt, Crem, P4hb, Cstb, Ldhd, Tsc22d1, Copb2, Sigmar1, Tuba1b, Trap1, Ciao2a, Dusp2, Pfkfb1, Pnp, Gc, Mgst1, Aifm1, Esd, LOC100910973, Cyp2a2, Cdh1,
Hhex, Ran, Mterf4, Akr1a1, Clcn1, Wfdc2, Kcna2, Erp29, Rab3ip, Gadd45gip1, Nqo1, Pxmp2, Katnbl1, Napa, Lhpp, Sert1, Tln2, Mag, Araf, Bmal1, Mrps5, Acss2, Ndufa5, Ccl6, Amfr,
Grhpr, S100a16, Parp16, Immt, Orm1, Manf, Creg1, Creld2, Echs1, CES5, Bet1, Ldhal1, Cops9, Atp6v1c1, Tfrc, Mrpl43, Eef1b2, Micos10, Txn1, Cyp2c11, Magt1, Tst, Acsl1, Psmb9, Acly,
Psmg1, Tmed10, Ssr2, Ibsp, Mpc1, Selenop, Bkgd, Serf2, Avpr1a, Atp5f1c, Rnase4, Pklr, Yipf5, Rps10, Atp5pb, Trappc1, Pmvk, Cp, LOC498277, Mrpl41, Ndufa3, Plpp3, Copz1, Ppa1, Fads2,
Bach1, Bzw1, Gda, Znrf1, Atp5mc1, Ddx6, Carhsp1, Psma6, Lage3, Ndufb8, RGD1565157, Hadhb, Hspe1, Hspa5, Mrps14, Ssna1, Psma1, Tmed9, C9, Mrps23, Mrps35, Rarres2, Phlda3, LOC685548, Dynll2,
Psma4, Taldo1, Rnf5, Cdc42, Sec22b, Sdhb, Tmem50a, Gbe1, St3gal6, Cmpk1, Pon1, Cycs, Fads1, Pgap6, Ndufs7, Abhd8, Cyp2c22, Mrpl11, Mif, Clu, Slc19a2, Atp5mc3, Tspan31, Hao2, Baat,
Slc34a2, Tubb5, Sc5d, Lman1, Cisd1, Csrp1, Psmb10, Acta2, Perp, G6pc1, Adipor2
